Organism: Homo sapiens
Source: Harmonizome dataset CM4AI KOLF21J CRISPRi Gene Perturbation Atlas
Set type: gene perturbation
Association: gene-gene perturbation associations by differential expression of gene A following perturbation of gene B
Measurement: gene expression by RNA-seq

Increased expression (267):
CLIP4, CILP2, LIPH, IZUMO3, SLC46A2, ENTHD1, CD19, OR52A5, OR2A42, EPPIN, PCDHB1, TTC39A, PEAR1, EQTN, RENBP, CFAP74, EDAR, CLDN9, CCDC17, PCDHA5, HHEX, OR2A25, GPR6, NTRK2, GJA5,
UPK3B, ELF4, CD7, SLC25A45, LRRC56, DLX4, NPIPA8, C1GALT1C1L, LRRC63, MUC20, NCCRP1, B3GNT3, TSHZ1, SPHK1, PRR22, LVRN, CHRNA10, PSCA, ZNF324B, RGPD1, PDE7B, PTH2, FAM90A1, EPHX4, SULT1A2,
CIITA, ASPG, NUGGC, TNIP3, ADGB, RAPSN, RGPD6, GAD2, KCNG2, LOC114841035, GOLGA6L7, CES4A, OTOA, GBP3, OR10H5, AVPR1B, VN1R1, STX11, MLN, TBC1D3B, OR6F1, SLC2A2, NECTIN4, GPAT3, H1-6,
LOC124906010, SHISAL2A, CLTRN, GARIN6, MPIG6B, CFAP100, TAFA3, CCDC163, GK3, TENT5C, SMIM41, ODAD1, ANO3, IQCF1, BLNK, PGA3, NR0B1, CACNG2, EXOC3L4, C6orf118, APOBEC4, RUNX3, BHLHA9, AWAT1, S1PR5,
LDHAL6B, PABPC1L2A, FRK, PNPLA1, MYEOV, FOXC1, RASD1, TSPAN8, C11orf21, STAC3, PRDM6, CSAG2, LTF, PRG4, ASIC4, GDF9, OLAH, PTGDR, ERICH3, TUBA8, RAD51AP2, EFCAB3, DPRX, KRT222, FAM222A,
KLHL41, KAZALD1, WFDC6, AKNAD1, CCDC158, APOH, MAPK15, OR4D10, CD177, KIF4B, BOLL, FRS3, CIDEA, CYP46A1, ZP2, C17orf107, ALAS2, CDH10, RANBP3L, KCTD21, CYP2D6, ALDH3A1, GSC2, CAPSL, LMAN1L,
GPR150, KLHDC1, LAMB3, TTC24, CCDC178, EIF4E1B, CCNI2, TCAP, TBXA2R, ENTPD2, SHISA8, VWA3B, LYL1, MLIP, EGR2, FAM135B, ASTL, UTS2B, SIGLEC11, HSPB2, WDFY4, ITLN2, LPO, POPDC2, LCP1,
TICAM1, IL17B, IL17D, ZNF404, GPR171, KCNH3, GPRC5A, KCNK15, KCNK17, HEPACAM, MFNG, A1CF, SLITRK1, LPA, NLRP9, CYP4A22, SUN3, ADIRF, ARSH, NUTM2F, FGF9, PSORS1C2, AOC1, RNASE9, NWD1,
NRGN, CD38, TMEM184A, RNASE6, AMER2, LRRC4B, GNAI1, FLT4, ZFP28, RILP, ZNF25, PGK1, PTK2, ARSB, VIPAS39, AGAP6, PLPPR2, SCAF1, CABP1, ZNF112, PRPF38B, PHYHIP, KIRREL2, CCNP, SLC25A20,
TIFA, ICAM1, UPK1A, SMIM47, RASAL2, IMP4, CUEDC2, CDCA7, APOO, SH3PXD2B, ZNF83, LRFN2, RBPMS, UVSSA, IFIT3, NISCH, HCN1, HP1BP3, PARD3, MVB12B, KCNK1, ZNF337, APLP2, NLGN1, FAM149A,
MYD88, PAQR9, PIF1, NICN1, ELFN1, TSACC, BLZF1, JPH2, MADCAM1, E2F4, GPAM, FASTKD4, ACADVL, METTL15, GNB1, BPHL, CCDC18

Decreased expression (132):
RNF213, FOXP2, BAIAP3, MAP6D1, FNDC5, XKR7, ACSL1, SSUH2, BATF3, GET4, GSG1L, UNC45A, ATP6V1G2, C4orf51, ELMOD1, WFDC13, HIPK4, ZBBX, SPDYE3, CD164L2, C17orf100, SYTL3, SH3RF2, TICAM2, C15orf40,
TNFRSF25, ALDH3B1, CFAP141, GUCY2F, C1orf116, LOC124902694, WLS, SCN1B, IL6ST-DT, IGSF10, CIMAP2, DDI2, FER1L6, ZFP57, RASL11A, ITGA10, PIERCE2, MROH7, DPF3, GRIN3A, DRD2, ITPRIPL2, SAMD1, LIMCH1, B4GALT6,
ZBTB33, EEF1D, PNRC1, CFAP210, VEZF1, CUL7, PRDX3, CDHR1, RND1, REEP3, NSG1, RRP36, PSMB10, IGFLR1, REDIC1, SLC43A2, APOBEC3D, NFKBIB, AHR, PPM1N, NDRG4, SPRYD3, GBGT1, PPP1R3F, TRAPPC6B,
STYK1, GMPR, ZNF563, DRAXIN, VRK2, SMIM14, UGGT1, SERBP1, CCNK, SEC23IP, LTAP1, TCF25, TPM4, SND1, CHST4, PROX1, MFSD1, FAM3A, ARHGAP27, KCNK6, PHF21A, TMBIM6, EIF4EBP1, GAL3ST3, GPR107,
ZSCAN29, PNPLA2, USP16, PTGR1, ANKRD9, LRRK1, MKRN2OS, TRIM58, LHFPL1, DPY19L3, CLDN11, CELF1, SLC20A2, TRIB1, IFT54, DGKI, DBNDD2, ARIH2, TMEM200A, C1QTNF4, KLRG2, SMC1A, SART1, MAN1C1, RUSC2,
NRIP3, USP39, TSPEAR, PRPF39, HLA-B, PGAP1, MXD3

Set: TRAPPC6A
trafficking protein particle complex 6A. This gene encodes a component of the trafficking protein particle complex, which tethers transport vesicles to the cis-Golgi membrane. Loss of expression of the related gene in mouse affects coat and eye pigmentation, suggesting that the encoded protein may be involved in melanosome biogenesis. Alternatively spliced transcript variants encoding multiple isoforms have been observed for this gene. [provided by RefSeq, Aug 2012] (NCBI Entrez Gene Database, 79090)
